Organism: Homo sapiens
Source: Harmonizome dataset CMAP Signatures of Differentially Expressed Genes for Small Molecules
Set type: small molecule perturbation
Association: gene-small molecule associations by differential expression of gene following small molecule perturbation
Measurement: gene expression by microarray

Increased expression (99):
- ABCB9 (ATP binding cassette subfamily B member 9)
- ADAM23 (ADAM metallopeptidase domain 23)
- ADAP2 (ArfGAP with dual PH domains 2)
- ALK (ALK receptor tyrosine kinase)
- APOL6 (apolipoprotein L6)
- ARHGAP44 (Rho GTPase activating protein 44)
- ARHGEF2 (Rho/Rac guanine nucleotide exchange factor 2)
- ASNS (asparagine synthetase (glutamine-hydrolyzing))
- ASPA (aspartoacylase)
- ATN1 (atrophin 1)
- CADM4 (cell adhesion molecule 4)
- CARF (calcium responsive transcription factor)
- CBFA2T2 (CBFA2/RUNX1 partner transcriptional co-repressor 2)
- CBS (cystathionine beta-synthase)
- CCDC9 (coiled-coil domain containing 9)
- CD40 (CD40 molecule)
- CDC14A (cell division cycle 14A)
- CHAC1 (ChaC glutathione specific gamma-glutamylcyclotransferase 1)
- CHD5 (chromodomain helicase DNA binding protein 5)
- CLCN1 (chloride voltage-gated channel 1)
- CLEC4M (C-type lectin domain family 4 member M)
- CNNM4 (cyclin and CBS domain divalent metal cation transport mediator 4)
- COMMD4 (COMM domain containing 4)
- COPE (coat protein complex I subunit epsilon)
- CTF1 (cardiotrophin 1)
- CTNNA2 (catenin alpha 2)
- DAGLA (diacylglycerol lipase alpha)
- DDIT3 (DNA damage inducible transcript 3)
- DDIT4 (DNA damage inducible transcript 4)
- DSCAM (DS cell adhesion molecule)
- EDN1 (endothelin 1)
- EXD3 (exonuclease 3'-5' domain containing 3)
- FAM149B1 (family with sequence similarity 149 member B1)
- FGFR1 (fibroblast growth factor receptor 1)
- FN1 (fibronectin 1)
- FUT6 (fucosyltransferase 6)
- GEMIN8 (gem nuclear organelle associated protein 8)
- GK (glycerol kinase)
- GRK5 (G protein-coupled receptor kinase 5)
- HHLA1 (HHLA1 neighbor of OC90)
- HLA-DMB (major histocompatibility complex, class II, DM beta)
- HSF2 (heat shock transcription factor 2)
- IKBKB (inhibitor of nuclear factor kappa B kinase subunit beta)
- INSIG1 (insulin induced gene 1)
- ITGA4 (integrin subunit alpha 4)
- ITGB7 (integrin subunit beta 7)
- KCNS1 (potassium voltage-gated channel modifier subfamily S member 1)
- KRT6A (keratin 6A)
- LAMA4 (laminin subunit alpha 4)
- LCOR (ligand dependent nuclear receptor corepressor)
- LOC257152
- LRRC23 (leucine rich repeat containing 23)
- MAP3K13 (mitogen-activated protein kinase kinase kinase 13)
- MAPK11 (mitogen-activated protein kinase 11)
- MEF2D (myocyte enhancer factor 2D)
- MMP19 (matrix metallopeptidase 19)
- MST1 (macrophage stimulating 1)
- MUC3A (mucin 3A, cell surface associated)
- NEAT1 (nuclear paraspeckle assembly transcript 1)
- NEB (nebulin)
- NEUROD4 (neuronal differentiation 4)
- NR1H4 (nuclear receptor subfamily 1 group H member 4)
- NR4A2 (nuclear receptor subfamily 4 group A member 2)
- NUPR1 (nuclear protein 1, transcriptional regulator)
- PCK2 (phosphoenolpyruvate carboxykinase 2, mitochondrial)
- PDE10A (phosphodiesterase 10A)
- PIAS4 (protein inhibitor of activated STAT 4)
- PICALM (phosphatidylinositol binding clathrin assembly protein)
- PIGZ (phosphatidylinositol glycan anchor biosynthesis class Z (Gwada blood group))
- PIM2 (Pim-2 proto-oncogene, serine/threonine kinase)
- POLL (DNA polymerase lambda)
- PPARD (peroxisome proliferator activated receptor delta)
- PPP5C (protein phosphatase 5 catalytic subunit)
- PRB1 (proline rich protein BstNI subfamily 1)
- PRPF18 (pre-mRNA processing factor 18)
- RNASEL (ribonuclease L)
- RUNX1 (RUNX family transcription factor 1)
- SEMA4C (semaphorin 4C)
- SEMA4F (ssemaphorin 4F)
- SIRT3 (sirtuin 3)
- SLC14A2 (solute carrier family 14 member 2)
- SLC17A7 (solute carrier family 17 member 7)
- SLC1A4 (solute carrier family 1 member 4)
- SLC66A1 (solute carrier family 66 member 1)
- SLC7A1 (solute carrier family 7 member 1)
- STAT6 (signal transducer and activator of transcription 6)
- STX2 (syntaxin 2)
- SULT1A2 (sulfotransferase family 1A member 2)
- THRAP3 (thyroid hormone receptor associated protein 3)
- TLE1 (TLE family member 1, transcriptional corepressor)
- TRIB3 (tribbles pseudokinase 3)
- TRIL (TLR4 interactor with leucine rich repeats)
- UNC5B (unc-5 netrin receptor B)
- VPS33A (VPS33A core subunit of CORVET and HOPS complexes)
- WNT16 (Wnt family member 16)
- ZC2HC1C (zinc finger C2HC-type containing 1C)
- ZNF428 (zinc finger protein 428)
- ZNF44 (zinc finger protein 44)
- ZNF76 (zinc finger protein 76)

Decreased expression (97):
- MEGF8 (multiple EGF like domains 8)
- VASH2 (vasohibin 2)
- SLC46A3 (solute carrier family 46 member 3)
- HIVEP3 (HIVEP zinc finger 3)
- KRT75 (keratin 75)
- IMPG2 (interphotoreceptor matrix proteoglycan 2)
- DUSP2 (dual specificity phosphatase 2)
- ATAD5 (ATPase family AAA domain containing 5)
- FLJ22184
- PRL (prolactin)
- PGAP3 (post-GPI attachment to proteins phospholipase 3)
- FAM110B (family with sequence similarity 110 member B)
- PGAM2 (phosphoglycerate mutase 2)
- ADGRF1 (adhesion G protein-coupled receptor F1)
- SLC2A9 (solute carrier family 2 member 9)
- PHLDA3 (pleckstrin homology like domain family A member 3)
- SCG5 (secretogranin V)
- H4C3 (H4 clustered histone 3)
- HAS2 (hyaluronan synthase 2)
- FGL1 (fibrinogen like 1)
- RAB40AL (RAB40A like)
- CCNK (cyclin K)
- DIXDC1 (DIX domain containing 1)
- TRPM2 (transient receptor potential cation channel subfamily M member 2)
- ST6GALNAC5 (ST6 N-acetylgalactosaminide alpha-2,6-sialyltransferase 5)
- MRPL41 (mitochondrial ribosomal protein L41)
- IL1R2 (interleukin 1 receptor type 2)
- LRRC37BP1 (leucine rich repeat containing 37B pseudogene 1)
- TMA16 (translation machinery associated 16 homolog)
- BCAS1 (brain enriched myelin associated protein 1)
- CHST10 (carbohydrate sulfotransferase 10)
- FKRP (fukutin related protein)
- REC8 (REC8 meiotic cohesin complex component)
- TXNIP (thioredoxin interacting protein)
- SOSTDC1 (sclerostin domain containing 1)
- KCNJ12 (potassium inwardly rectifying channel subfamily J member 12)
- PALMD (palmdelphin)
- NDNF (neuron derived neurotrophic factor)
- IL2 (interleukin 2)
- GJC1 (gap junction protein gamma 1)
- LIME1 (Lck interacting transmembrane adaptor 1)
- TDRD12 (tudor domain containing 12)
- TMEM8B (transmembrane protein 8B)
- HLX (H2.0 like homeobox)
- SNHG3 (small nucleolar RNA host gene 3)
- RAD54L2 (RAD54 like 2)
- TXK (TXK tyrosine kinase)
- FGF6 (fibroblast growth factor 6)
- LSP1 (lymphocyte specific protein 1)
- AADAC (arylacetamide deacetylase)
- BCL9 (BCL9 transcription coactivator)
- SLC1A3 (solute carrier family 1 member 3)
- BTBD18 (BTB domain containing 18)
- THRB (thyroid hormone receptor beta)
- LRRK1 (leucine rich repeat kinase 1)
- LYRM9 (LYR motif containing 9)
- SCIN (scinderin)
- ICAM4 (intercellular adhesion molecule 4 (Landsteiner-Wiener blood group))
- ARRB1 (arrestin beta 1)
- IFI44L (interferon induced protein 44 like)
- FARP2 (FERM, ARH/RhoGEF and pleckstrin domain protein 2)
- GMPR (guanosine monophosphate reductase)
- WDR33 (WD repeat domain 33)
- RPP25 (ribonuclease P/MRP subunit p25)
- HYAL3 (hyaluronidase 3)
- MATCAP2 (microtubule associated tyrosine carboxypeptidase 2)
- INHBB (inhibin subunit beta B)
- TMEM121 (transmembrane protein 121)
- PDE1C (phosphodiesterase 1C)
- IL20RA (interleukin 20 receptor subunit alpha)
- KIFC3 (kinesin family member C3)
- ZNF675 (zinc finger protein 675)
- SERPINB2 (serpin family B member 2)
- LRRC37A4P (leucine rich repeat containing 37 member A4, pseudogene)
- CBLIF (cobalamin binding intrinsic factor)
- MEOX1 (mesenchyme homeobox 1)
- TNFSF18 (TNF superfamily member 18)
- SLC17A2 (solute carrier family 17 member 2)
- APBB1 (amyloid beta precursor protein binding family B member 1)
- SLC12A9 (solute carrier family 12 member 9)
- ZNF35 (zinc finger protein 35)
- B9D2 (B9 domain containing 2)
- WT1-AS (WT1 antisense RNA)
- C1orf105 (chromosome 1 open reading frame 105)
- ZNF667 (zinc finger protein 667)
- GPR20 (G protein-coupled receptor 20)
- CEP41 (centrosomal protein 41)
- CRMP1 (collapsin response mediator protein 1)
- KCNJ8 (potassium inwardly rectifying channel subfamily J member 8)
- CDK18 (cyclin dependent kinase 18)
- COX6A2 (cytochrome c oxidase subunit 6A2)
- SEC14L5 (SEC14 like lipid binding 5)
- PCDHB1 (protocadherin beta 1)
- FGF13 (fibroblast growth factor 13)
- TCF15 (transcription factor 15)
- SMPD2 (sphingomyelin phosphodiesterase 2)
- H3C1 (H3 clustered histone 1)

Gene list: 5707885-6390
